Gene list: SMYD1 Tibialis anterior muscle knockout GSE71679
Species: Mus musculus
Database: Enrichr library RNA-Seq Disease Gene and Drug Signatures from GEO
Study: GSE71679
Set type: genes differentially expressed between conditions of a GEO RNA-seq study
Resource: http://www.ncbi.nlm.nih.gov/geo/

Up-regulated or higher (498):
Jcad 9930111J21Rik2 Abcc5 Abcd2 Acaa2 Acadm Acadvl Acox1 Acsl1 Acss2 Actc1 Actn2 Adipor2 Adk Afap1l1 Afdn Afg3l2 Agl Ahctf1 Ahnak Ahsa1 Ak1 Akap6 Amot Anapc1
Ank2 Ankrd17 Ano5 Ano6 Anxa6 Aox1 Aplnr Aplp2 App Aqp1 Aqp4 Ar Arhgap31 Art1 Atad1 Atosa Atp1b1 Atp5f1a Atp5f1b Atp5mc1 Atp5mc3 Atp5me Atp5mg Atp5pb Atp5pf
Atp5po Atrx Atxn1 AW822252 B2m B3galt2 Samtor BC002163 Bin1 Birc6 Bmpr2 Brwd1 Btbd1 Cacna1s Cacna2d1 Cacnb1 Cacng1 Calb1 Capn1 Capns1 Casq1 Casq2 Cav1 Cavin1 Cavin2
Cbx5 Ccng2 Cct5 Cd34 Cd55 Cd81 Cd93 Cd99l2 Cdc42 Cdh13 Cdh5 Cenpb Cep85l Cflar Chchd2 Chp1 Chpt1 Cilp Cisd1 Ckmt2 Clcn1 Clcn3 Cluh Col12a1 Col3a1
Col4a1 Col4a2 Col6a3 Coq10a Coq5 Coq8a Coq9 Cox4i1 Cox5a Cox6b1 Cox7a2l Cox7c Cpd Cpe Cpt1b Crat Creb1 Cryab Crybg3 Cs Csnk2a1 Ctbp1 Ctnna1 Ctnnb1 Ctsb
Cyb5r1 Cyc1 Cyld Nopchap1 D5Ertd579e Ferry3 Ddb1 Ddit4l Ddx17 Ddx6 Deptor Dlat Dlst Dmd Dmpk Dpysl2 Dst Dtna Dusp29 Dusp3 Dync1h1 Dynlt1b Dysf Ech1 Eda2r
Eef1a1 Eef2 Egf Ehd2 Eif5a Eif5b Elk4 Enah Eno3 Epas1 Etfb Ets1 F830016B08Rik Fabp3 Fhl1 Fitm2 Flna Flnb Flnc Flt1 Fry Fsd1l Fzd4 Gapdh Gapvd1
Gas6 Gbp2 Gbp3 Gbp4 Gbp5 Gbp7 Gbp9 Gdf11 Gigyf2 Glo1 Glul GM10717 GM10718 GM10719 GM10721 GM10800 GM10801 Gm14391 Gm15387 Gm15459 GM15662 Ubb-ps Gvin-ps2 Gm29013 Gm29216
Gvin2 Ankrd23 Gm42669 Gm42718 Gm42927 Gm45038 Gm4841 Gm9443 GM9747 Gnpat Got1 Got2 Gpam Gpc1 Gvin1 Gys1 H2-D1 H2-K1 H2-Q4 H4c4 Hadh Hadha Hadhb Heg1 Herc1
Herc2 Hmcn2 Hnrnpa2b1 Hnrnpu Hsd17b4 Hsdl2 Hsp90ab1 Hspb8 Hspd1 Hspg2 Idh3a Idh3b Ift122 Igf2r Igfbp7 Iigp1 Inppl1 Irgm2 Itga1 Itga4 Itga6 Itga7 Itgav Itgb1 Itgb6
Itih5 Itm2b Iws1 Jam2 Jup Klhdc10 Klhdc2 Klhl24 Klhl33 Klhl41 Ky Lamb2 Lamc1 Lamp1 Lamp2 Laptm4a Larp4 Lars2 Ldb3 Ldha Lifr Lims1 Lmo7 Lnpk Lnpep
Lrp1 Lrpprc Lrrc30 Ltbp1 Luc7l2 Lynx1 Macf1 Maged2 Magi1 Map1b Map3k20 Map4 Mb Mdh1 Mef2a Mfn2 Mgll Mib1 Mims1 Mindy2 Mki67 Mlec Mllt6 Mmachc Mmrn2
Mob1b Mpdz Mrfap1 Msi2 Msn mt-Co2 mt-Nd3 Mtfr1l Mthfd1 Mustn1 Mxd4 Mxra8 Mybpc1 Mybpc2 Mybph Myh1 Myh4 Myh9 Myo1b Myom2 Myoz1 Naa50 Nbeal1 Ndufa5 Ndufa9
Ndufab1 Ndufb10 Ndufb7 Ndufb8 Ndufs3 Ndufs8 Ndufv1 Nedd4 Nes Nfe2l1 Nin Nktr Noct Nr1d2 Nrdc Nrep Nrp1 Nucks1 Nucleolin Oaz1 Oaz2 Obscn Oga Ogdh Opa3
Paip2 Pak1 Pak2 Pam Pank3 Parp14 Pcmt1 Pcnx1 Pde2a Pdp1 Pdpr Pecam1 Peg3 Per3 Perm1 Pex19 Pfkm Pgk1 Phb1 Phkg1 Pign Gpi1 Pik3c2b Plcb4 Plekha1
Plpp1 Plxnd1 Podxl Postn Ppfibp1 Ppm1h Ppp1r12b Ppp2r3a Prkag3 Prkar1a Prkn Prune2 Ptgr2 Ptma Ptms Ptp4a2 Ptprb Ptprm Pxdn Rab14 Rabgap1 Rap1a Raph1 Rbfox2 Rbm5
Rflnb Rgs5 Rmnd5a Rnf213 Rorb Rpl13a Rpl34-ps1 Rpl3l Rps2 Rps3a2 Rpsa Rsrp1 Rtn4 Sacs Sass6 Scn4b Sdha Sdhb Sdhc Sdhd Selenop Serf2 Serinc3 Sesn3 Sgcb
Sgcd Sh3pxd2a Slc12a2 Slc16a1 Slc20a2 Slc25a11 Slc25a12 Slc25a3 Slc25a4 Slc38a6 Slc39a1 Slc43a3 Slc44a2 Slc6a6 Slc7a2 Slc8a3 Smg1 Smim20 Sod2 Sorl1 Spag9 Sparcl1 Sptan1 Sptbn1 Srl
Srsf1 Ssh2 Sspn Stard7 Stat1 Stim1 Stip1 Stom Sypl2 Tacc1 Tcap Tcf4 Tef Tfrc Tgtp1 Tgtp2 Tm9sf3 Tmed9 Tmem38a Tmem38b Tmem65 Tmem87a Tmod1 Tmsb4x Tmtc1
Tnfaip2 Tpi1 Tpm4 Trim35 Trim7 Trim72 Trp53inp2 Tsnax Twsg1 Ubxn7 Uqcr11 Uqcrc2 Uqcrfs1 Uqcrh Vim Vps13a Vps13c Vps13d Wnk1 Yap1 Zbed6 Zbtb20 Zyg11b

Down-regulated or lower (498):
Creb5, Aars1, Abcb4, Abcc9, Abce1, Abra, Acot13, Acsl3, Acta1, Actn3, Acvr2a, Acyp2, Adamts1, Adamts5, Adcy2, Adss1, Aebp1, Aff4, Ago2, AI314180, Aldh1a1, Aldoa, Alpk2, Alpk3, Amd-ps3,
Amd1, Amd2, Amotl1, Ampd1, Anapc5, Angptl7, Ank1, Ankrd2, Ankrd23, Ankrd33b, Ankrd40, Apoo, Arcn1, Arhgap20, Arhgef6, Asb14, Asb2, Asb5, Asph, Atf4, Atp1b2, Atp2a1, Atp5mk, Atp6v1g1, Bace1,
Bach1, Bhlhe40, Bmal1, Bpnt2, Bsg, Btf3, Btg2, C2cd2, Ca3, Cab39, Cacna2d4, Calm1, Calm3, Camk2a, Camk2g, Cap2, Capn3, Capza2, Capzb, Carnmt1, Cars1, Cast, Cbfb, Ccdc107, Ccdc50,
Ccdc6, Ccdc91, Ccn1, Ccn2, Ccng1, Ccnk, Cd24a, Cdv3, Cebpg, Cfl2, Chchd3, Chd6, Chd7, Ckm, Clic5, Clip1, Clip4, Clock, Cmya5, Cnbp, Col1a1, Col1a2, Cop1, Cops2, Cops3,
Cops4, Cops5, Cox5b, Cox6a2, Cox7b, Cpeb3, Cpeb4, Csde1, Csnk1a1, Csrp3, Ctrc, Cul3, Cul5, Cyb5b, Cystm1, Daam1, Dcaf6, Dcaf8, Dcn, Ddx1, Ddx3x, Dlg1, Dnaja2, Dnajc21, Dpp8,
Dusp26, Dync1li1, Dyrk1a, E2f6, Eef1a2, Eef1b2, Egln1, Egr1, Ehbp1l1, Eif1, Eif2s2, Eif3e, Eif4a2, Eif4b, Eif4g1, Eif4g2, Eif4g3, Eif5, Eloa, Epb41, Eprs1, Errfi1, Exoc4, Fabp4, Fam120a,
Fbn1, Fbxo32, Fbxo40, Fermt2, Filip1l, Fmod, Fndc5, Fnip1, Fos, Fsd2, Fth1, Fundc2, Fxr1, Gars1, Ghr, Gid4, Gm13835, Zfp970, Gm15500, Gm17131, Mtrnr2l7, GM21897, Gm28437, Gm28438, Gm28661,
Ndufb4c, Zbed6, Gm4631, Gnas, Golga4, Gpcpd1, Gpd1, Gpd2, Gpt2, Grip2, Gyg1, Hacd1, Hba-a2, Hbs1l, Hdgf, Hipk2, Hipk3, Hjv, Hnrnpab, Homer1, Hr, Hsp90aa1, Hsp90b1, Hspa1a, Hspa1b,
Hspa8, Hspb6, Hspb7, Ifrd1, Igf1, Igfbp5, Ighm, Irf2bp2, Isca1, Itsn1, Jak1, Jak2, Jph1, Jph2, Jsrp1, Jun, Kcmf1, Kcnc1, Kif13a, Kif1c, Kif5b, Klf10, Klf4, Klf6, Klf9,
Klhl31, Kmt2d, Kmt5a, Kpna1, Kpna4, Ktn1, Larp1b, Larp4b, Lmod3, Lpin1, Lrrc2, Lsm12, Maf, Map7d1, Mapk12, Mapkapk2, Mat2a, Mbnl1, Mbnl2, Me1, Med13, Mef2c, Metap2, Mettl21c, Mettl21e,
Mia3, Mical2, Mpc2, Msrb3, Mstn, mt-Atp6, mt-Atp8, mt-Co1, mt-Co3, mt-Cytb, mt-Nd1, mt-Nd2, mt-Nd4, mt-Nd4l, mt-Nd5, mt-Nd6, Myh2, Myh3, Myh7, Myl1, Mylpf, Myl3, Mylk2, Mylk4, Myo10,
Myo18b, Myom1, Myot, Mypn, Naca, Narf, Ncapd2, Ncor1, Ndrg2, Ndufa12, Ndufs2, Neb, Nedd4l, Nek7, Nexn, Nfix, Nos1, Npm1, Npr3, Nr4a1, Nr4a3, Nrap, Ntmt2, Nudt4, Odc1,
Optn, Otud1, Oxct1, Padi2, Pde4d, Pde4dip, Pdha1, Pdk4, Pdlim3, Pdlim5, Pdzrn3, Pfdn1, Pfkfb3, Pgam2, Phka1, Phkb, Phyh, Picalm, Pkm, Plec, Plin4, Pnpla8, Pnrc1, Ppargc1a, Ppm1a,
Ppm1b, Ppp1r15a, Ppp1r3a, Ppp1r3c, Ppp2r5c, Ppp3ca, Ppp3cb, Ppp3r1, Prkaa2, Prkab2, Prkar2a, Prkca, Psma6, Psma7, Psmc6, Psmd1, Psmd12, Psmd2, Psmd4, Psme4, Pvalb, Pygm, Qser1, Rab10, Rab12,
Rab7, Rabep1, Ranbp2, Rbfox1, Rbm20, Reep1, Rev3l, Rhoq, Rilpl1, Rnf11, Rock2, RP23-145I16, Rpl17, Rpl26, Rpl34, Rpl4, Rplp1, Rps3a1, Rragd, Ryr1, Samd4, Sar1b, Sars1, Satb1, Scn4a,
Sel1l3, Selenot, Sema3c, Serbp1, Setd7, Sgk1, Sh3glb1, Sik1, Six1, Skil, Skp1, Slain2, Slc25a25, Slc30a9, Slc37a4, Slc38a2, Slc38a4, Smad3, Smarcd3, Smim10l1, Smox, Sms, Smyd1, Smyd2, Snx13,
Sos2, Sox6, Sparc, Speg, Sppl2a, Sptb, Sqstm1, Srp54b, Srrm2, Ssb, Ssr3, Stag2, Stat5b, Stbd1, Strn3, Styxl2, Svil, Syne1, Synm, Synpo2, Tab2, Tacc2, Tars3, Tax1bp1, Tbc1d1,
Tcf25, Tead1, Tex2, Thap12, Thbs1, Thbs4, Tigar, Timm23, Tma7, Tmcc1, Tmem100, Tmem182, Tmem233, Tmem64, Tmem72, Tmf1, Tnks2, Tnnc2, Tnni2, Tnnt3, Tns1, Tob1, Tob2, Tpm1, Tpm2,
Tpt1-ps3, Trak2, Trdn, Trim54, Trim63, Tsc22d3, Ttc19, Ttll7, Ttn, Tuba4a, Tulp4, Txnip, Uaca, Ubb, Ubc, Ube2d3, Ubr3, Ubr4, Ubxn1, Ugp2, Ulk2, Uqcrb, Usp13, Usp15, Usp16,
Usp25, Usp47, Usp9x, Vapa, Vcp, Vdac1, Vdac3, Vldlr, Wwp1, Xirp1, Xirp2, Xpr1, Ybx3, Yme1l1, Ywhag, Zbtb18, Zbtb38, Zbtb44, Zc3h15, Zfand5, Zfp644, Zfp652, Zfp770
